Organism: Homo sapiens
Source: Harmonizome dataset Tahoe Therapeutics Tahoe 100M Perturbation Atlas
Set type: drug perturbation
Association: gene-drug perturbation associations by differential expression of gene following drug perturbation
Measurement: gene expression by RNA-seq

Increased expression (100):
- FLNB (filamin B)
- NDRG1 (N-myc downstream regulated 1)
- MYH9 (myosin heavy chain 9)
- PLEC (plectin)
- PODXL (podocalyxin like)
- MSN (moesin)
- KRT6A (keratin 6A)
- TRIO (trio Rho guanine nucleotide exchange factor)
- APLP2 (amyloid beta precursor like protein 2)
- MTSS1 (MTSS I-BAR domain containing 1)
- FLNA (filamin A)
- BHLHE40 (basic helix-loop-helix family member e40)
- CD44 (CD44 molecule (IN blood group))
- NCOR2 (nuclear receptor corepressor 2)
- ITGA6 (integrin subunit alpha 6)
- EEF2 (eukaryotic translation elongation factor 2)
- GRB10 (growth factor receptor bound protein 10)
- PHLDB2 (pleckstrin homology like domain family B member 2)
- TGM2 (transglutaminase 2)
- LAMC1 (laminin subunit gamma 1)
- TPM3 (tropomyosin 3)
- TNIP1 (TNFAIP3 interacting protein 1)
- PALM2AKAP2 (PALM2 and AKAP2 fusion)
- EFHD2 (EF-hand domain family member D2)
- MAP4K4 (mitogen-activated protein kinase kinase kinase kinase 4)
- MACF1 (microtubule actin crosslinking factor 1)
- NFATC2 (nuclear factor of activated T cells 2)
- KCNMA1 (potassium calcium-activated channel subfamily M alpha 1)
- FOXO1 (forkhead box O1)
- COPA (coat protein complex I subunit alpha)
- IGF2 (insulin like growth factor 2)
- SLCO4A1 (solute carrier organic anion transporter family member 4A1)
- LAMC2 (laminin subunit gamma 2)
- LMO7 (LIM domain 7)
- EGR1 (early growth response 1)
- AKAP13 (A-kinase anchoring protein 13)
- CEMIP (cell migration inducing hyaluronidase 1)
- ESYT2 (extended synaptotagmin 2)
- HSPG2 (heparan sulfate proteoglycan 2)
- PSD3 (pleckstrin and Sec7 domain containing 3)
- LAMA5 (laminin subunit alpha 5)
- ANXA1 (annexin A1)
- MCL1 (MCL1 apoptosis regulator, BCL2 family member)
- MEF2A (myocyte enhancer factor 2A)
- AMOTL1 (angiomotin like 1)
- NFAT5 (nuclear factor of activated T cells 5)
- DOCK5 (dedicator of cytokinesis 5)
- CEP250 (centrosomal protein 250)
- NAV2 (neuron navigator 2)
- CUL4B (cullin 4B)
- LRRFIP1 (LRR binding FLII interacting protein 1)
- MPRIP (myosin phosphatase Rho interacting protein)
- PLS3 (plastin 3)
- MED15 (mediator complex subunit 15)
- VEGFA (vascular endothelial growth factor A)
- EZR (ezrin)
- BCL2L1 (BCL2 like 1)
- APP (amyloid beta precursor protein)
- HUWE1 (HECT, UBA and WWE domain containing E3 ubiquitin protein ligase 1)
- SMAD3 (SMAD family member 3)
- ADAMTS16 (ADAM metallopeptidase with thrombospondin type 1 motif 16)
- ASAP2 (ArfGAP with SH3 domain, ankyrin repeat and PH domain 2)
- BNIP3L (BCL2 interacting protein 3 like)
- MYO10 (myosin X)
- RPL3 (ribosomal protein L3)
- RASAL2 (RAS protein activator like 2)
- MBNL2 (muscleblind like splicing regulator 2)
- ARRDC3 (arrestin domain containing 3)
- ATP2B4 (ATPase plasma membrane Ca2+ transporting 4)
- PDLIM5 (PDZ and LIM domain 5)
- MYOF (myoferlin)
- SRRM2 (serine/arginine repetitive matrix 2)
- SLC35F3 (solute carrier family 35 member F3)
- EPHA2 (EPH receptor A2)
- CSNK1A1 (casein kinase 1 alpha 1)
- GPRC5A (G protein-coupled receptor class C group 5 member A)
- ITGA3 (integrin subunit alpha 3)
- RBFOX2 (RNA binding fox-1 homolog 2)
- ZMIZ1 (zinc finger MIZ-type containing 1)
- BLCAP (BLCAP apoptosis inducing factor)
- NCOA3 (nuclear receptor coactivator 3)
- ANKRD33B (ankyrin repeat domain 33B)
- P4HB (prolyl 4-hydroxylase subunit beta)
- YOD1 (YOD1 deubiquitinase)
- FOSL1 (FOS like 1, AP-1 transcription factor subunit)
- HNRNPA1 (heterogeneous nuclear ribonucleoprotein A1)
- ANXA2 (annexin A2)
- HIVEP2 (HIVEP zinc finger 2)
- MEGF6 (multiple EGF like domains 6)
- ERGIC1 (endoplasmic reticulum-golgi intermediate compartment 1)
- SEPTIN9 (septin 9)
- SULF1 (sulfatase 1)
- SLC2A1 (solute carrier family 2 member 1)
- B2M (beta-2-microglobulin)
- CDH11 (cadherin 11)
- HERC4 (HECT and RLD domain containing E3 ubiquitin protein ligase 4)
- COL17A1 (collagen type XVII alpha 1 chain)
- FNDC3B (fibronectin type III domain containing 3B)
- PICALM (phosphatidylinositol binding clathrin assembly protein)
- SH3PXD2A (SH3 and PX domains 2A)

Decreased expression (100):
- CD55 (CD55 molecule (Cromer blood group))
- GAPDH (glyceraldehyde-3-phosphate dehydrogenase)
- TPT1 (tumor protein, translationally-controlled 1)
- HSPA5 (heat shock protein family A (Hsp70) member 5)
- TMSB10 (thymosin beta 10)
- RPLP1 (ribosomal protein lateral stalk subunit P1)
- RPS6 (ribosomal protein S6)
- RPS21 (ribosomal protein S21)
- RPS24 (ribosomal protein S24)
- GNAS (GNAS complex locus)
- MT2A (metallothionein 2A)
- RPLP2 (ribosomal protein lateral stalk subunit P2)
- RPS8 (ribosomal protein S8)
- IFITM3 (interferon induced transmembrane protein 3)
- RPS19 (ribosomal protein S19)
- IRF2BP2 (interferon regulatory factor 2 binding protein 2)
- RPL34 (ribosomal protein L34)
- AHNAK (AHNAK nucleoprotein)
- RPL35A (ribosomal protein L35a)
- RPL11 (ribosomal protein L11)
- RPL27A (ribosomal protein L27a)
- RPL12 (ribosomal protein L12)
- SCD (stearoyl-CoA desaturase)
- PTMA (prothymosin alpha)
- RPS25 (ribosomal protein S25)
- S100A10 (S100 calcium binding protein A10)
- S100A6 (S100 calcium binding protein A6)
- FTL (ferritin light chain)
- RPL8 (ribosomal protein L8)
- RPS20 (ribosomal protein S20)
- RPL37 (ribosomal protein L37)
- MARCKS (myristoylated alanine rich protein kinase C substrate)
- RPS13 (ribosomal protein S13)
- TAF1D (TATA-box binding protein associated factor, RNA polymerase I subunit D)
- IFITM1 (interferon induced transmembrane protein 1)
- ARL6IP1 (ARL6 interacting reticulophagy regulator 1)
- S100A2 (S100 calcium binding protein A2)
- RPL39 (ribosomal protein L39)
- IER3 (immediate early response 3)
- RPL23 (ribosomal protein L23)
- KDM3A (lysine demethylase 3A)
- RPS14 (ribosomal protein S14)
- RPL32 (ribosomal protein L32)
- RPS27A (ribosomal protein S27a)
- HMGB1 (high mobility group box 1)
- RPL19 (ribosomal protein L19)
- RPS16 (ribosomal protein S16)
- RPL5 (ribosomal protein L5)
- RPL28 (ribosomal protein L28)
- ATP1B1 (ATPase Na+/K+ transporting subunit beta 1)
- ARF1 (ARF GTPase 1)
- YWHAB (tyrosine 3-monooxygenase/tryptophan 5-monooxygenase activation protein beta)
- HSPD1 (heat shock protein family D (Hsp60) member 1)
- RPL31 (ribosomal protein L31)
- RPL26 (ribosomal protein L26)
- RPS29 (ribosomal protein S29)
- RPL35 (ribosomal protein L35)
- RPS4X (ribosomal protein S4 X-linked)
- ERO1A (endoplasmic reticulum oxidoreductase 1 alpha)
- RPS5 (ribosomal protein S5)
- TKT (transketolase)
- RPS11 (ribosomal protein S11)
- RPL13A (ribosomal protein L13a)
- RPL4 (ribosomal protein L4)
- ADIRF (adipogenesis regulatory factor)
- HSP90AA1 (heat shock protein 90 alpha family class A member 1)
- RPS2 (ribosomal protein S2)
- PNRC1 (proline rich nuclear receptor coactivator 1)
- RPL7A (ribosomal protein L7a)
- VDAC1 (voltage dependent anion channel 1)
- RPL36 (ribosomal protein L36)
- RPS23 (ribosomal protein S23)
- COX4I1 (cytochrome c oxidase subunit 4I1)
- MT1X (metallothionein 1X)
- RPL30 (ribosomal protein L30)
- DEK (DEK proto-oncogene)
- CAVIN1 (caveolae associated protein 1)
- SH3BGRL3 (SH3 domain binding glutamate rich protein like 3)
- LGALS1 (galectin 1)
- RPL37A (ribosomal protein L37a)
- ARPC5 (actin related protein 2/3 complex subunit 5)
- CSTB (cystatin B)
- RPL17-C18orf32 (RPL17-C18orf32 readthrough)
- PSMA7 (proteasome 20S subunit alpha 7)
- STAU1 (staufen double-stranded RNA binding protein 1)
- BZW1 (basic leucine zipper and W2 domains 1)
- ERC2 (ELKS/RAB6-interacting/CAST family member 2)
- ATP5F1E (ATP synthase F1 subunit epsilon)
- S100A4 (S100 calcium binding protein A4)
- SEC61G (SEC61 translocon subunit gamma)
- CSE1L (chromosome segregation 1 like)
- RPL36A (ribosomal protein L36a)
- HMGA1 (high mobility group AT-hook 1)
- ATP5F1B (ATP synthase F1 subunit beta)
- CAV1 (caveolin 1)
- CNRIP1 (cannabinoid receptor interacting protein 1)
- EIF1 (eukaryotic translation initiation factor 1)
- RPLP0 (ribosomal protein lateral stalk subunit P0)
- RPS15 (ribosomal protein S15)
- RSL1D1 (ribosomal L1 domain containing 1)

Gene set: Cyclosporin A_Hs 766T
Cyclosporin A perturbation in Hs 766T cell line (Tahoe Therapeutics)
